# LRIF1

Organism: Homo sapiens
Source: Harmonizome dataset CM4AI KOLF21J CRISPRi Gene Perturbation Atlas
Set type: gene perturbation
Association: gene-gene perturbation associations by differential expression of gene A following perturbation of gene B
Measurement: gene expression by RNA-seq

ligand dependent nuclear receptor interacting factor 1.  (NCBI Entrez Gene Database, 55791)

Increased expression (244):
MMS22L, GJB1, CEP295NL, SIGLEC9, TAL2, RFPL3, TRPV5, ADAMTSL5, C9orf152, CRH, TTLL8, CXorf65, OR10A3, NCF1, SLC5A7, CHRND, WDR87, SPINK6, TMEM176B, ZFP57, CELA3A, MILR1, ZNF467, SOX18, NEUROG3,
OC90, DLL4, TPRX1, NPR3, CD34, IRX1, GPD1, ASCL5, ASCL2, POPDC2, ANGPTL5, PF4V1, KRTAP5-2, KRTAP5-9, BOLA2, LRRIQ4, LRRC61, SETSIP, B3GNT6, ATOH8, PRDM13, JCHAIN, MYO1A, RNF39, SPAG8,
ST18, ZNF593OS, KRT80, MLN, TBC1D3L, SLC2A2, PROC, MYEOV, GPR37L1, OR51M1, LY6K, TAF1L, TMIGD1, SPEM1, TRPC7, GNG5B, H3-7, PEAK3, GLYATL1B, H1-8, DIPK2B, LORICRIN, H3-5, YIPF6, PNLIPRP1,
TRMT13, CCDC42, HNF1B, CHRD, CLDN7, COXFA4L2, CFAP99, REG4, MTNR1B, KLHL33, CDX2, SLC22A11, PDILT, ULBP1, C10orf67, OR2AT4, PLEK2, OR2D2, OOSP1, IL1RN, BLNK, PGLYRP2, RUNX3, AWAT1, TLR6,
IL5, CFHR3, MRLN, ADAM7, CALHM3, CYP4F22, PAGE4, IL36R, PSKH2, RSPH10B, DRD2, PCDHGA4, BAHCC1, MUC13, GOLGA6D, GOLGA6C, CEBPE, TNR, SYNE3, SERPINB12, AQP2, SMIM23, DGCR6, BPI, KLHL41,
BPIFB4, TBC1D10C, ISL2, CYP26B1, KLK11, C1orf105, CAPSL, TYR, KCNA5, MB, BTG4, FCER1G, GOLGA8J, CFB, PHOX2A, CRTAM, GSC2, CSF1R, KIAA1210, ASTL, PRPH, CHRNA6, PRR35, TTC22, SIGLEC15,
DEFA5, CHCHD2, PRSS33, RGS4, CHST5, GP1BB, IMPACT, ZP1, SYTL5, PTCRA, DYTN, PRAP1, WDFY4, CALML6, GBA3, PRSS55, TRPM5, GJB5, PAG1, CMTM5, MORC1, FOXP3, ALAS2, CLIC3, TMPRSS12,
MT1A, RNF148, GH1, CIB4, PCDHGB1, FCN1, NUTM2D, PRRX1, RNF224, APRT, DUSP26, C2CD4D, ZNF280C, H3C14, TNFSF9, GUSB, ING2, PFN1, CAVIN3, FOXK1, NDUFAB1, LRRCC1, ERGIC3, TCERG1, ZNF730,
PIEZO1, NPHS1, VEGFD, IQSEC2, CNPY4, PCDHGB7, CAPN14, MKS1, PMPCB, SLC12A7, ATRAID, ZC3H7B, OXSR1, ZNF446, BOD1, NBPF8, RFC4, MSANTD3, FILIP1L, SCUBE1, SACM1L, PTPRR, ALG5, REEP5, CHCHD4,
LUC7L, XPR1, TRIM65, FRRS1L, GSKIP, PPM1E, ANPEP, CAD, GDPD5, RPIA, SMC1A, ELOB, DHX33, PKP2, NEXN, HECTD1, CRYBG1, JADE2, BIN1

Decreased expression (116):
NOMO2, RNF11, ENPP5, UTP4, POM121L2, SLC28A1, HEATR3, C20orf203, WNK4, SLC11A1, HID1, SLC36A2, CD247, NRROS, KIF19, GALNT9, LANCL3, LMNTD1, MYL10, AIFM3, EVI2A, ISLR2, PRSS21, COL15A1, GPR22,
CPLX1, CERCAM, THSD1, PRR22, GFAP, MSC, C1orf54, HMGCLL1, REELD1, CST1, NSG2, COL9A2, EPCIP, KRT15, BOLL, PCDHGA7, PRAM1, GPR68, ABCA10, LTBP2, CCDC152, PRSS27, EIPR1, TMC8, RASA4,
MYO9B, KCNQ3, DNAH12, LRIF1, HPS6, MVB12B, GABRA3, DNAJC18, PAN3, RPS16, MTMR12, SRRM5, RNF187, HMGN2, HERPUD1, TEX29, SIAH3, VPS4A, A1CF, TCP11L1, CMC1, COP1, NUMA1, UBE2C, DNAJB2,
MEX3A, DCST2, TTC8, PDCD4, ZBTB33, SYNGAP1, MKLN1, STRN3, C4orf36, NOXO1, PTPN1, TSR2, SMARCA4, PIWIL2, LRIG1, CHORDC1, CEND1, NAA15, TFDP1, EDRF1, CCR5AS, LSM7, ACTR6, CST3, CEP70,
PALS1, RACGAP1, CENPF, SPMAP2L, RGL4, TNFRSF10A, RAP2A, CTF1, ASGR1, PCDHGB6, GKAP1, SH3GL3, AK3, SYNC, FHIT, SBF2
